# MGS748 Murine age12wk heart Pitx2 KO v WT GSE50399

Organism: Mus musculus
Source: Enrichr library SysMyo Muscle Gene Sets
Set type: genes differentially expressed in disease samples or models against controls
Resource: http://sys-myo.rhcloud.com/

Down-regulated or lower (111):
2010315B03Rik, 2610021A01Rik, Abce1, Acbd5, Actr6, Adcy7, Ago4, Alg13, Ankrd44, Anxa3, Arfip1, Bmi1, Casp8ap2, Cav1, Cd24a, Cdk8, Cep15, Cep20, Cln5, Cog7, Cryz, Csnk1g3, Dmxl1, Ell2, Elmod2,
Ficd, Ftx, Gimap8, H2-T24, Heg1, Hmgn5, Ifit2, Ift54, Impa1, Inip, Kansl1l, Kantr, Kcnk6, Kcnt2, Lztfl1, Megf9, Mettl15, Mettl9, Mex3c, Mndal, Mospd2, Ndel1, Nudcd2, Ofd1, Osbpl11,
Otud1, Phldb2, Pip4p2, Pola1, Prkag3, Pter, Ptpn3, Rbm10, Rbm48, Reck, Rmdn2, Rtf1, Sacm1l, Samd9l, Sanbr, Sclt1, Sec24a, Sfxn3, Siral2, Slc25a16, Slc25a32, Slc25a36, Slc25a40, Slc30a9, Smad1,
Spdyaos, Spin4, Spopl, Strip2, Taf9b, Thoc1, Thoc7, Tlcd5, Tmem184c, Tmem263, Tmem71, Trim41, Tshz3, Tspan6, Upf2, Upf3b, Usp42, Vkorc1l1, Wdr11, Wdr3, Xpot, Zbtb21, Zbtb41, Zfp110, Zfp180,
Zfp422, Zfp472, Zfp51, Zfp518a, Zfp748, Zfp799, Zfp942, Zfp958, Zfp994, Zfyve16, Zmym4

Study: GSE50399
